Organism: Mus musculus
Source: Enrichr library TF Perturbations Followed by Expression
Set type: genes differentially expressed after knockdown, knockout, mutation or overexpression of the named gene
Resource: http://www.ncbi.nlm.nih.gov/geo/

Up-regulated or higher (281):
Abcd1, Ccr9, Acod1, Adamtsl2, Adap2, Ahnak, Ankrd52, Apod, Apof, Arid3a, Arl2bp, Atp1a3, Atp1b1, Atp8b4, Auts2, B3galnt1, Bcl11a, Bcl3, Blnk, Bloc1s2, Btla, C3ar1, Cadm1, Cadm3, Camk1d,
Carmil1, Ccl1, Ccl22, Ccnd1, Ccr2, Ccr6, Cd180, Cd2, Cd22, Cd300lf, Cd52, Cd53, Cd68, Cd7, Cd74, Cd83, Cdkn2c, Ceacam1, Cfp, Chdh, Ciita, Clec10a, Clec1b, CMAHP, Cmpk2,
Cntnap1, Cox6a2, Cpa3, Csf1r, Csf2rb, CSF2RBP1, Ctnna1, Ctnnd2, Ctsa, Ctsg, Ctsh, Ctss, Cx3cr1, Cxcl10, Cxcr3, Cybb, Ahrr, Cyria, Cysltr1, Ddx60, Dhx58, Dlk1, Dpp4, Dse, Dtx4,
Dusp22, Ecm2, Eepd1, Efhd1, Elane, Eldr, Evi2a, Evl, F13a1, Fcer1g, Fcgr2b, Fgr, Fpr2, Gas7, Gpr183, Gpr34, Gramd2b, Gria2, Gria3, Grk3, Gsn, Havcr1, Hck, Helz2, Hes6,
Hlx, Hp, Ifi209, Ifi44, Ifit1, Ifit3, Ifngr2, Igkj1, Igsf6, Il10ra, Il13ra1, Il1b, Il31ra, Il4i1, Il6st, Insyn2b, Irf4, Irf7, Irf8, Irf9, Itga1, Itgam, Itgax, Itgb2, Itgb7,
Jun, Klf4, Klhl30, Klrd1, Klrk1, Kmo, Kynu, Lad1, Lbh, Lgals1, Lgals3, Lhfpl6, Lifr, LILRB1, Lmo4, Lpl, Lpxn, Lrrtm2, Lsp1, Ly6d, Ly86, Ly9, Lynx1, Marchf1, Marchf9,
Marcks, Marco, Meis3, Milr1, Mpeg1, Mpo, Mreg, Ms4a2, Msantd1, Mx1, Mx2, Mycl, Myo1f, Napsa, Net1, Nfam1, Nfil3, Niban3, Nlrx1, Nrp1, Nxpe4, Oas2, Oas3, Olfm1, Id3,
P2rx5, P2rx7, P2ry12, P2ry13, P2ry6, Pacsin1, Padi2, Parvb, Pid1, Plac8, Pld4, Plekha1, Plekhm3, Pltp, Plxnc1, Pmaip1, Ppbp, Ppfia4, Ppp1r16b, Prkcb, Prkcd, Prkcg, Pros1, Prr5, Prtn3,
Ptger4, Pxdc1, Rag1, Rasgrp4, Rgl1, Rassf4, Rnd3, Rogdi, Rsad2, Rtn4rl1, Rtp4, Runx2, Rxrg, S100a8, S1pr5, Scn3a, Scpep1, Sdc4, Sell, Sema4b, Sema6d, Serpinc1, Sh3tc1, Sik1, Sirpa,
Slc15a3, Slc27a2, Slc29a3, Slc2a6, Slc35d3, Slc41a2, Slc46a3, Slc6a12, Slc6a4, Slpi, Sorl1, Sp100, Spib, St6gal1, St8sia1, Stat1, Stat2, Stk10, Tbc1d1, Tbc1d8, Tcf7, Tent5a, Tet2, Tfrc, Themis2,
Tifab, Tle3, Tlr1, Tlr7, Tlr9, Tmed3, Tmem163, Tmem229b, Tmem50b, Tmem51, Tnfaip8l2, Tor1aip1, Tpm2, Tpm4, Traf5, Trim36, Tspan2, Tspan33, Ttc23, Tubb2a, Tulp4, Tyrobp, Ube2l6, Unc93b1, Upb1,
Usp18, Xaf1, Xcl1, Zbp1, Zeb2, Zfp36l1

Down-regulated or lower (188):
Exoc3l2, Vipr2, Kcnk5, Mylk, Gem, Fzd6, Col4a2, Endod1, Dtnbp1, Ropn1l, Tars3, Robo4, Rab26, Col4a1, Cdk18, Sox12, Gcsam, Tie1, Clnk, Trim16, Elovl7, Pycr1, Gas2, Nefh, Tfec,
Pcdh7, Gja1, Spr, Tmem40, Polr1b, Xrcc5, Adgrl4, Pgm2l1, Erg, Lypd6b, Arhgef5, Procr, Tmc4, Dhrs3, Selenom, B3gnt7, Fgfbp3, Glrx, Aatf, Mcrip2, Ankrd29, Eda2r, Npm3, Tjp1, Lap3,
Hebp1, Rhoj, Ltb, Slc22a3, Rangrf, Emilin2, Myct1, Gng11, Cish, Fgd5, Pdzk1ip1, Bicdl1, Pglyrp2, Itih5, Pim2, Tmem238, Fstl1, Nherf2, Mmrn1, Hbegf, Itga5, Mettl27, Casp12, Fam185a, Pygl,
Grb10, Egln3, Slc28a2, Id1, Sirt5, Plscr2, Alpk3, Abca2, Angpt1, Arhgap29, Pck2, Pdcd1lg2, Pam, Nfix, Focad, Crim1, Rab11fip1, Pwwp2b, Podxl, Abcc4, Pkia, Rhpn2, Muc13, Pcp4l1, Khdrbs3,
Gucy1a1, Eya2, Padi4, Ppp1r3b, Krt18, Ephb4, Acsf3, Slc6a15, Rab20, Mycn, Rab4a, Emid1, Slc25a32, Gchfr, Ly75, Myo1e, Cabp1, Rnf125, Lca5, Guca1a, Clec4e, Mdga1, Hemgn, Stk39, Rec8,
Gsta4, Crispld1, Tfr2, Cd55, Erf, Dars2, Prkcq, Mars2, H4c8, Nlrc3, F2r, Tslp, Gata3, Il17re, Cpne2, Ltc4s, Coprs, Gjb3, Layn, Ppa1, Tnfrsf21, Tek, Armcx2, Ssc4d, Mdfi,
Nfe2, Gzmb, Daglb, Fkbp9, NR1I4, Pbx3, Tst, Faah, Trim6, Spats2, Csf3r, Mpl, Sec14l2, Tbc1d8b, Rrp12, Smpdl3a, Wdr55, Map7, Ppic, Socs2, Yes1, Areg, Lax1, Nrarp, Ttc8,
Shank3, Vamp5, Nln, Peg10, Mtap, Marveld2, Rdh13, Plscr4, Prnd, Itga6, Irf6, Dab2ip, Clec2d

Set: NFIX KD MOUSE GSE45492 CREEDSID GENE 2846
Study: GSE45492
